Organism: Homo sapiens
Source: Enrichr library LINCS L1000 Chem Pert
Set type: genes differentially expressed after treatment with a drug or compound
Resource: https://clue.io/

Up-regulated or higher (81):
- SORL1 (sortilin related receptor 1)
- BASP1 (brain abundant membrane attached signal protein 1)
- IGFBP7 (insulin like growth factor binding protein 7)
- LGALS8 (galectin 8)
- IRS2 (insulin receptor substrate 2)
- DNAJC12 (DnaJ heat shock protein family (Hsp40) member C12)
- TLR4 (toll like receptor 4)
- MLPH (melanophilin)
- SRGN (serglycin)
- ZFHX3 (zinc finger homeobox 3)
- SELENOP (selenoprotein P)
- PEG10 (paternally expressed 10)
- H3-3B (H3.3 histone B)
- KDM5D (lysine demethylase 5D)
- APOBEC3G (apolipoprotein B mRNA editing enzyme catalytic subunit 3G)
- STK26 (serine/threonine kinase 26)
- BPTF (bromodomain PHD finger transcription factor)
- PNISR (PNN interacting serine and arginine rich protein)
- TM4SF1 (transmembrane 4 L six family member 1)
- LOC399491
- CIRBP (cold inducible RNA binding protein)
- FXR1 (FMR1 autosomal homolog 1)
- CD55 (CD55 molecule (Cromer blood group))
- RGS5 (regulator of G protein signaling 5)
- ATP9A (ATPase phospholipid transporting 9A)
- COL2A1 (collagen type II alpha 1 chain)
- PDZRN3 (PDZ domain containing ring finger 3)
- RALGAPA1 (Ral GTPase activating protein catalytic subunit alpha 1)
- GOLGA8A (golgin A8 family member A)
- PDLIM5 (PDZ and LIM domain 5)
- DAAM1 (dishevelled associated activator of morphogenesis 1)
- LY6E (lymphocyte antigen 6 family member E)
- ATMIN (ATM interactor)
- GOLGB1 (golgin B1)
- IRS1 (insulin receptor substrate 1)
- COMT (catechol-O-methyltransferase)
- CSGALNACT1 (chondroitin sulfate N-acetylgalactosaminyltransferase 1)
- USP34 (ubiquitin specific peptidase 34)
- NPC1 (NPC intracellular cholesterol transporter 1)
- DUSP4 (dual specificity phosphatase 4)
- ZMIZ1 (zinc finger MIZ-type containing 1)
- CST3 (cystatin C)
- CX3CR1 (C-X3-C motif chemokine receptor 1)
- LAMC2 (laminin subunit gamma 2)
- OBSL1 (obscurin like cytoskeletal adaptor 1)
- PNMA2 (PNMA family member 2)
- SPDEF (SAM pointed domain containing ETS transcription factor)
- DCLK1 (doublecortin like kinase 1)
- ABCA1 (ATP binding cassette subfamily A member 1)
- SAT1 (spermidine/spermine N1-acetyltransferase 1)
- SMYD2 (SET and MYND domain containing 2)
- ID4 (inhibitor of DNA binding 4)
- CDKN1B (cyclin dependent kinase inhibitor 1B)
- SLC12A2 (solute carrier family 12 member 2)
- DUSP1 (dual specificity phosphatase 1)
- FNBP1 (formin binding protein 1)
- PLCB4 (phospholipase C beta 4)
- KCNN4 (potassium calcium-activated channel subfamily N member 4)
- IGFBP3 (insulin like growth factor binding protein 3)
- SEMA4C (semaphorin 4C)
- BNIP3L (BCL2 interacting protein 3 like)
- PKD1P1 (polycystin 1, transient receptor potential channel interacting pseudogene 1)
- SPINT1 (serine peptidase inhibitor, Kunitz type 1)
- FNDC3B (fibronectin type III domain containing 3B)
- NPIPA1 (nuclear pore complex interacting protein family member A1)
- NDRG1 (N-myc downstream regulated 1)
- LIMS1 (LIM zinc finger domain containing 1)
- LDOC1 (LDOC1 regulator of NFKB signaling)
- SPATA20 (spermatogenesis associated 20)
- TARBP1 (tRNA guanosine 2 -O-methyltransferase TARBP1)
- BCAM (basal cell adhesion molecule (Lutheran blood group))
- SEZ6L2 (seizure related 6 homolog like 2)
- OGT (O-linked N-acetylglucosamine (GlcNAc) transferase)
- MAPKAPK2 (MAPK activated protein kinase 2)
- CST1 (cystatin SN)
- TBC1D8 (TBC1 domain family member 8)
- ENPP2 (ectonucleotide pyrophosphatase/phosphodiesterase 2)
- OXTR (oxytocin receptor)
- NOTCH2NLA (notch 2 N-terminal like A)
- MERTK (MER proto-oncogene, tyrosine kinase)
- ZNF217 (zinc finger protein 217)

Down-regulated or lower (98):
COTL1, MCM6, PARP2, DTL, CDC6, HNRNPAB, NAT1, CDK1, HBEGF, RFC3, SPINK1, H2AX, EBP, PCNA, MICB, CLIC4, CDK2, MCM3, PTTG1, TRIP13, DNAJC9, TFRC, DBI, CDC20, GINS2,
ATAD2, ID3, EMP3, RRM2, BTG3, P2RX5, LMO4, NUP85, COL13A1, SCD, TK1, LMNB1, EZH2, TIMELESS, TMPO, TUBG1, GPM6B, STMN1, TPX2, H4C3, PSAT1, JPT1, ATF3, CENPU, CD52,
TOP2A, HMGB1, BIRC5, ASS1, ELOVL6, DSCC1, RRM1, PCLAF, PRC1, TIGAR, POLR3K, PCK2, ASF1B, FANCI, CKS2, MRPS16, TIMM8B, POLE3, PMAIP1, NQO1, RNASEH2A, PHGDH, ITGAE, RAB11FIP1, MAL,
DDIT4, CA12, EIF4EBP1, NCAPG2, CDKN1A, PDZK1IP1, GINS1, ZWINT, BACE2, FEN1, MYBL2, PIK3R3, MCM10, CDC25A, PNP, MCM7, DIO1, LSM4, TYMS, CXCL8, SHCBP1, EVI2A, ZWILCH

Set: LJP006 LNCAP 24H-torin-1-0.37
